Organism: Homo sapiens
Source: Enrichr library LINCS L1000 Chem Pert
Set type: genes differentially expressed after treatment with a drug or compound
Resource: https://clue.io/

Up-regulated or higher (89):
ABCC3 AGTR1 AHSG AKAP12 ALDH1A1 APOM AQP3 BDH1 BEX4 CAMK2N1 CAPN3 CCN2 CCNB1IP1 CHI3L1 COQ8A CP CRISP3 DARS1 DDIT3 DDX21 DKK1 DNAJC6 DUSP6 EPS8 ERBB3
F2RL1 FAXDC2 FGB FGG FGL1 FOXO4 FST GAB2 GABARAPL1 GATA3 GPX3 GSN HERC6 HMGA1 HNRNPD HOOK2 HSD17B11 HSD17B2 IFI44 IFI44L IFIH1 IGFBP1 IRS2 ITGA6 ITGB5
JUP KLHL24 LEPR LETMD1 LY6E MAF MAFF MAST4 MGLL MTSS1 MTUS1 MUC5B MX1 MX2 NDRG1 NPDC1 NPIPB3 NQO1 NT5E OAT PDLIM5 PLCB1 PTGS1 PTN RAB4A
RARRES1 S100P SLC67A1 SMAD3 SNHG32 STEAP1 STK39 SULT1A1 TBX2 TF TFPI TGFBR2 TIMP3 TM4SF5

Down-regulated or lower (69):
- PSIP1 (PC4 and SRSF1 interacting protein 1)
- DNMT3B (DNA methyltransferase 3 beta)
- TOP2A (DNA topoisomerase II alpha)
- TXNDC9 (thioredoxin domain containing 9)
- MCM3 (minichromosome maintenance complex component 3)
- SNRNP25 (small nuclear ribonucleoprotein U11/U12 subunit 25)
- SLC38A1 (solute carrier family 38 member 1)
- PSMG1 (proteasome assembly chaperone 1)
- ZWINT (ZW10 interacting kinetochore protein)
- MCM5 (minichromosome maintenance complex component 5)
- SHCBP1 (SHC binding and spindle associated 1)
- MCM6 (minichromosome maintenance complex component 6)
- GLIPR1 (GLI pathogenesis related 1)
- OIP5 (Opa interacting protein 5)
- DUT (deoxyuridine triphosphatase)
- NEIL3 (nei like DNA glycosylase 3)
- FEN1 (flap structure-specific endonuclease 1)
- CDC7 (cell division cycle 7)
- UBE2C (ubiquitin conjugating enzyme E2 C)
- BRCA1 (BRCA1 DNA repair associated)
- ATP6V1D (ATPase H+ transporting V1 subunit D)
- CD24 (CD24 molecule)
- FANCI (FA complementation group I)
- POLA2 (DNA polymerase alpha 2, accessory subunit)
- NAMPT (nicotinamide phosphoribosyltransferase)
- STUB1 (STIP1 homology and U-box containing protein 1)
- MKI67 (marker of proliferation Ki-67)
- SPC25 (SPC25 component of NDC80 kinetochore complex)
- BIRC5 (baculoviral IAP repeat containing 5)
- POLE2 (DNA polymerase epsilon 2, accessory subunit)
- COL3A1 (collagen type III alpha 1 chain)
- RAD51AP1 (RAD51 associated protein 1)
- GJA1 (gap junction protein alpha 1)
- TMPO (thymopoietin)
- NAT1 (N-acetyltransferase 1)
- TUBB6 (tubulin beta 6 class V)
- ASF1B (anti-silencing function 1B histone chaperone)
- LMNB1 (lamin B1)
- CCNA2 (cyclin A2)
- JCHAIN (joining chain of multimeric IgA and IgM)
- CDC6 (cell division cycle 6)
- NPY1R (neuropeptide Y receptor Y1)
- MYBL2 (MYB proto-oncogene like 2)
- RRM2 (ribonucleotide reductase regulatory subunit M2)
- PSPH (phosphoserine phosphatase)
- HAT1 (histone acetyltransferase 1)
- KIF11 (kinesin family member 11)
- COL1A1 (collagen type I alpha 1 chain)
- CDK1 (cyclin dependent kinase 1)
- BUB1 (BUB1 mitotic checkpoint serine/threonine kinase)
- DDIT4 (DNA damage inducible transcript 4)
- TK1 (thymidine kinase 1)
- TRIP13 (thyroid hormone receptor interactor 13)
- RFC3 (replication factor C subunit 3)
- DTL (denticleless E3 ubiquitin protein ligase adapter)
- CEP55 (centrosomal protein 55)
- KIF14 (kinesin family member 14)
- MCM10 (minichromosome maintenance 10 replication initiation factor)
- GINS1 (GINS complex subunit 1)
- IGL (immunoglobulin lambda locus)
- CHEK2 (checkpoint kinase 2)
- GINS2 (GINS complex subunit 2)
- LUM (lumican)
- KIF23 (kinesin family member 23)
- RRM1 (ribonucleotide reductase catalytic subunit M1)
- CETN2 (centrin 2)
- TPX2 (TPX2 microtubule nucleation factor)
- TMEM158 (transmembrane protein 158)
- CENPU (centromere protein U)

Set: LJP005 HEPG2 24H-torin-2-0.37
